Organism: Homo sapiens
Source: Enrichr library Sciplex Drug Perturbation Signatures 2025
Set type: genes differentially expressed after treatment with a drug or compound
Resource: https://jaspar.elixir.no/

Up-regulated or higher (500):
AADAC, AAMDC, ABCC1, ABCC2, ABHD15, ABTB3, ACBD6, ACTG1, ACTN1, ACTN4, ADAMTS10, ADAR, ADGRG1, ADGRG6, ADNP, AKR1B1, AKR1C1, AKR1C2, AKR1C3, ALCAM, ALDH1A1, ALDH1A2, ALDH3B1, AMIGO2, AMOTL1,
ANGEL2, ANKRD30A, ANKRD33B, ANP32A, ANXA1, ANXA2, AOPEP, AP1S3, APLP2, APTX, ARHGAP17, ARHGAP18, ARHGAP24, ARHGAP32, ARHGEF12, ARL4C, ARRDC3, ASCC1, ASPH, ASTN2, ASXL2, ATP1B1, ATP2B1, ATP5F1B, ATP6AP2,
ATP9A, ATXN10, ATXN2, ATXN2L, B2M, BCL2L1, BCLAF1, BDNF, BDP1, BFAR, BICC1, BICDL1, BICRAL, BMP1, BMP4, BMP6, BMPR1B, BMPR2, BOD1L1, BSG, C1RL, CADM1, CADM2, CAMK1D, CAP1,
CAPN1, CAPN2, CATSPER2, CAVIN1, CCAR1, CCDC80, CD59, CD70, CD81, CDK6, CDR2L, CEACAM6, CELSR1, CEMIP2, CEP170, CEP290, CFLAR, CHML, CLASP1, CLIP4, CLU, CMTM4, CMTM6, COA1, COL4A5,
COL5A2, COX8A, CPSF2, CRIM1, CRTC3, CSDE1, CST3, CSTF3, CTSB, CXCL5, CYB5D2, CYP24A1, CYP27C1, CYTH3, DAPK1, DARS1, DCBLD2, DCDC2, DDX24, DDX5, DHRS2, DHX33, DKK1, DNM1L, DNM3,
DOCK5, DPEP3, DPYD, DST, ECPAS, ECSIT, EDEM2, EDN1, EEF1AKMT1, EEF2, EEIG1, EGFL7, EGFR, EHMT1, EMC10, EMP1, ENTREP2, EPB41L1, EPB41L2, EPB41L4A, EPN1, EPS8, ERC2, EREG, F2R,
FAF2, FAT1, FBN2, FDXR, FERMT2, FGB, FGD6, FGF13, FGG, FILIP1, FLNA, FLNB, FLRT3, FNDC3B, FOSB, FOSL1, FRAS1, FRK, FUBP1, GALNT10, GANC, GBE1, GCLC, GCNT2, GDI2,
GFOD2, GJA1, GLI2, GLS2, GNG12, GPC6, GPRC5A, GRIN2B, HCFC1, HCFC1R1, HEATR5A, HECTD1, HIBADH, HIF1A, HMBOX1, HNRNPDL, HPGD, HPS4, IER3, IFNGR1, IFT54, IFT81, IGF1R, IGF2BP1, IGFBP4,
IGFBP6, IMMT, INPP4A, INPP4B, INTS12, INVS, IRF2BP2, IRS1, ITGA2, ITGB1, ITGB5, KCTD1, KIAA0319, KIAA0319L, KIF16B, KPNA1, KRT18, KRT19, KRT8, KRT80, KYNU, L3HYPDH, LAMC1, LARP1, LCMT1,
LDOC1, LGALS3BP, LHFPL2, LIMCH1, LIMK1, LINS1, LMO7, LOXL2, LPP, LRP8, LRPAP1, LRRC58, LYN, MALT1, MAML2, MAML3, MAP1B, MAP3K14, MAPKAP1, MAVS, MBD5, MBNL1, MBNL2, MBTPS1, MDM2,
MED6, METAP2, MFHAS1, MICAL2, MICALL1, MMD, MPG, MRPL19, MRPL30, MRPL40, MRPS5, MTHFD1L, MTIF2, MTX2, MXD4, MYO1E, MYOF, N4BP2, N4BP2L2, NAA25, NAMPT, NAP1L1, NARS2, NAT8, NCK1,
NCOA3, NCOA6, NCOA7, NDUFB10, NDUFS4, NDUFV3, NEDD4, NEDD4L, NEDD9, NFE2L1, NFIA, NHLRC2, NHS, NIBAN2, NLGN4Y, NNMT, NR2C1, NR3C1, NR5A2, NRCAM, NRG1, NRP1, NRP2, NSUN3, NTN4,
NUAK1, NUAK2, NUCB1, OAZ1, OS9, OSGIN2, PAPPA, PARD3, PARP4, PAWR, PCDH9, PCED1B, PCYOX1, PDE4B, PDE4D, PDLIM1, PDXK, PEG10, PER2, PEX26, PGRMC2, PHF14, PHIP, PHLDA3, PIGB,
PITPNM1, PLCE1, PLCXD3, PLEKHG3, PLK2, PLOD2, PLPP1, PLPP2, PLSCR4, PMS2, PNN, PNPLA7, PPARG, PPFIBP1, PPFIBP2, PPP1R10, PPP3CA, PPP4R1, PRAG1, PRKAG1, PRKCH, PRKD2, PRKDC, PROC, PRSS23,
PSMC5, PSMD1, PSMD2, PTBP3, PTPN11, PTPN12, PTPN14, PTPRM, PUDP, QKI, R3HDM2, RAB15, RABL3, RAD52, RAD54L2, RBFOX2, RBM47, RBMS1, RBMS2, RDX, RERE, RESF1, RFX3, RFX7, RHOBTB1,
RNF130, RNF145, RNF213, RNF4, RNF44, ROCK2, RPL27, RPL28, RPL35, RPL9, RPLP1, RPLP2, RPN1, RPS18, RPS2, RPS5, RSPO3, S100A10, SECISBP2, SEMA3C, SERBP1, SERINC5, SERPINB1, SERPINE1, SETD5,
SETD7, SFMBT2, SFTPA2, SIL1, SKI, SLC15A4, SLC16A4, SLC25A37, SLC27A2, SLC35F3, SLC38A1, SLC7A11, SLK, SLX4IP, SMAD3, SMIM29, SNX1, SNX6, SOCS6, SPAST, SPPL3, SPTBN1, SRRM2, SSH1, STK38,
STRN3, SYNGAP1, SYNGR2, TADA3, TAF15, TAF7, TAOK3, TAX1BP1, TBC1D5, TBL1XR1, TBX3, TEAD1, TERF2IP, TFPI2, TGFB2, TGFBI, TGFBR2, TGFBR3, THSD4, THSD7A, TJP1, TK1, TLN1, TLR6, TMBIM6,
TMCC1, TMEM106B, TNFAIP2, TNFAIP8, TNFRSF10B, TNFRSF12A, TNFRSF1A, TNKS2, TNS3, TNS4, TPI1, TRABD, TRAPPC12, TRERF1, TRIM16, TRIM2, TRIM5, TSC22D1, TUBGCP2, TXNRD1, TYW1, UBA1, UBASH3B, UBE2H, UBTF,
UHMK1, USP37, USP54, VAT1, VCPIP1, VEZF1, VEZT, VOPP1, VSIR, WNK1, WWC1, WWTR1, XPR1, YBX3, ZBTB20, ZC3H3, ZDHHC17, ZFHX3, ZFP36L1, ZMYND8, ZNF217, ZNF236, ZNFX1, ZNHIT1, ZNRF1

Down-regulated or lower (500):
IGFBP3, EXT1, EIF4G1, STRN, FADS2, SNX9, UBE3A, LPGAT1, DENND4C, BRI3BP, SYNRG, ST3GAL3, PCDHB16, IQGAP1, ENO1, ZSWIM6, ENOSF1, HNRNPL, AHI1, NT5C2, CALU, PHC3, CREM, URB1, GLG1,
LRP5, PFN1, MLXIP, DDX46, GPX2, ARFGEF2, SSH2, ZFAND6, ARHGEF28, UBL4A, DDB2, CP, DNAJC5, ERN1, PTK2, MYO5A, RAPH1, OPHN1, KIF14, AKAP12, WDR41, GGA2, PRC1, VCL, LAMB1,
PHF21A, STT3B, KPNB1, CDC27, TET3, AVL9, DNAH14, NEO1, EIF5AL1, TBL1X, CANX, TALDO1, DCAF6, USP48, PDE10A, DLGAP4, DEAF1, PDIA6, MGST3, PSD3, LDLR, ANXA11, CERS6, GLIS3, PTPRS,
KLHDC4, ZEB1, URI1, LITAF, CHN1, CFDP1, ATP2A2, TPX2, SMC4, TESC, THRB, ALDH3A1, KHDC4, CRADD, RRBP1, PHKB, NQO1, SH3D19, PCSK6, AGR2, PIAS1, YWHAQ, RFWD3, PEAK1, KIAA0232,
ERC1, COP1, HACD3, PRKCA, PLCB1, ETF1, RBL1, PCCA, GATAD2A, SRBD1, TGOLN2, VPS35L, GORASP2, RAP1B, CENPF, VCAN, SIPA1L3, TNPO1, IDH1, KMT2C, ECE1, CHD3, AKT3, VTA1, JMJD1C,
NSRP1, CNTNAP3B, LMAN1, MUC5B, NF1, ATAD2, FTL, PSEN1, ERMP1, IGF2BP3, DCAF7, ITGA3, DIP2C, LONP2, NBAS, NEB, FBXO11, ADCY8, RAB10, TOP2A, SPTAN1, RAB1A, PUM2, ACSL3, DYNC1H1,
AUP1, ARHGAP26, HDLBP, KIF4A, RPL37, MGST1, CNOT10, SPAG9, MBTD1, EIF3H, ATE1, ANKRD11, CARS1, PAIP2, RPS27, DHDDS, WWP1, EIF2B3, MLPH, SMAD2, ODF2, ABHD12, MUSK, SHANK2, CEP192,
ELMO1, LMNA, YWHAE, KIDINS220, BLTP3B, RANBP10, FCGBP, CHPT1, ZFR, TRPC4AP, CHD1L, XPO1, CEP95, TBC1D8, TM9SF3, COX5A, MYCBP2, CNOT4, GEN1, TMEM117, PDE8A, RASAL2, PPCDC, MED13, NBEA,
ROBO1, ACBD3, GSE1, UIMC1, GRB10, NOP58, TAF3, CBX5, PKM, STX8, GALNT15, MKI67, PTPRJ, CTSD, ANTXR1, TPM4, RNF111, SGO2, NFE2L2, TMTC2, TKT, IQGAP2, TNRC6B, PTGR1, RAB3GAP2,
UNK, FTH1, MRPS35, NPAS2, TM4SF1, PAFAH1B1, NECTIN2, CYB5B, TUT4, TMEM135, PIK3C2A, TMSB10, RIOK3, P3H4, NCKAP1, MB21D2, ELOF1, NFX1, NFAT5, HERC4, CEP112, MUC5AC, JARID2, RHOA, TPR,
AGAP1, SLC3A2, AUTS2, AGO2, TOGARAM1, FAM222B, RNASE12, SVIL, VMP1, ZNF367, ZNF609, LRMDA, GPAT3, MYO1D, MAP4K5, COG5, VPS13A, SIPA1L1, GAPDH, KNL1, NUSAP1, ZNF280D, EBF1, JUP, UBE2G1,
HIP1, TRIM37, PTGES2, ATP5MC2, KLF13, WDR12, BAIAP2L1, ABCC3, TAOK1, ABCC4, KDM3B, IKBIP, SKIL, R3HDM1, AFF4, ABR, ARID4B, PPP4R3B, FNDC3A, UBE3C, EFTUD2, DLGAP5, GPATCH8, TTL, KDM5A,
ABL1, SKA2, CELF1, RAP1GAP, UNC13B, RBFOX3, ACACA, MAP4K3, SDC1, RBM23, SPIDR, CARMIL1, ZMYM2, CTCF, TTC3, RBM39, TM4SF20, ASAP1, GCLM, RNF216, UPF2, EML4, ZKSCAN1, POTEF, CDC42BPB,
SLC7A5, LUC7L, CLIP1, AAK1, BCL11B, DHCR7, DENND1A, NSMCE2, GTF2IRD1, DIAPH2, SHLD2, UBE2E2, EIF4B, FANCI, MAP2K4, RNPS1, FAF1, ST6GAL2, PRPF8, SMYD3, PATJ, RPS6KA3, IPO7, CSGALNACT1, PRR11,
LRP10, MED13L, KANSL1, AARS1, LRCH3, PYGB, LARGE1, FRMD3, RAD18, PLEKHH2, SYT17, MTCL2, DPP8, CREB1, PBX1, PHGDH, GATAD2B, EIF2AK4, CACNB2, KRT81, WAC, BCAT2, STAT3, VCP, TUBGCP5,
BRD4, BTBD7, FOXP1, SEC23A, NMT1, RNF38, DENND4A, MYO18A, SF3B1, SPATS2, DSTN, DNAAF9, CNKSR3, SCAPER, TMEM245, PDE7B, LRRFIP2, UBA2, PM20D1, BPTF, PRDX1, PTP4A2, KRT7, ZNRF3, SLC4A7,
ASH1L, PIKFYVE, GPR39, METTL16, LRP6, SLC38A2, FTO, RALGAPA2, MYO10, RRM1, RPL15, KTN1, BIRC6, KDM1A, LARP4B, NCAPD2, GRAMD1B, TRIM33, ETFA, RHPN2, IMMP2L, CENPE, ARL15, GDNF, CALD1,
HSP90AA1, HSPD1, TRA2A, SEC31A, USP32, KIF13A, RPS19, ZRANB3, EHBP1, FAM13B, PICALM, ZFAND3, CA12, IPO9, PPP6R2, TM4SF4, WWOX, HSPA5, AXL, TRAPPC9, TUBA1B, RBM6, LMBR1, MGAT5, ANKRD27,
SLC39A11, CACNA2D1, ARPC2, TCF25, SPPL2A, SLC1A5, CASK, HIPK2, LCOR, HSP90B1, NSD2, CPLX2, RNF19A, CD46, KIF11, AP3B1, RICTOR, TUBB, DIAPH3, RPL23A, CLIC4, AVPI1, NINL, CAMKMT, TBC1D14,
GON4L, NCAPG2, USP34, LRBA, CACNA1D, CLTC, NCOA1, PKN2, RDH11, RPL7A, BCAS1, HSPA9, DLG1, SLC45A4, QSER1, TPCN1, HDGF, SERPINA2, CUX1, MTDH, CLMN, SLC9A2, PI4KA, KLHL5, CTBP2

Set: A549 TRICHOSTATIN A 1ΜM 24H
